# CRCGN015_HEPG2_48H:K15

Organism: Homo sapiens
Source: Harmonizome dataset Carcinogenome Chemical Perturbation Carcinogenicity Signatures
Set type: small molecule perturbation
Association: gene-small molecule perturbation associations by differential expression of gene following small molecule perturbation
Measurement: gene expression by L1000 assay

aspirin 11.03 um perturbation at 48 h in HEPG2 (Carcinogenome)

Increased expression (6):
ABCC5, GATA3, KIF5C, P4HTM, TNIP1, SCAND1

Decreased expression (4):
- ALDH1A1 (aldehyde dehydrogenase 1 family member A1)
- MT1X (metallothionein 1X)
- HACD3 (3-hydroxyacyl-CoA dehydratase 3)
- VAT1 (vesicle amine transport 1)
